Organism: Homo sapiens
Source: Enrichr library LINCS L1000 Chem Pert
Set type: genes differentially expressed after treatment with a drug or compound
Resource: https://clue.io/

Up-regulated or higher (52):
MELK, SLC30A10, PTGDR, DUSP6, AHNAK, TBC1D1, ABCA4, IGHM, KNG1, DICER1, ADH5, SLC38A6, ANKRA2, KLHL35, KATNA1, CCDC25, CAPN10, DDX3X, DNAI2, ARID4B, ARHGEF3, FERMT2, HSPH1, AZGP1P1, NPRL3,
ACSF2, NPHP4, ASRGL1, CDC40, PNOC, HLF, ZNF586, MNAT1, AASS, C5, CDH3, CCHCR1, IL13RA1, AAGAB, NR0B2, CEP76, ITGA2B, TRIM13, PTK2B, MMP1, H3C8, ATP2B2, CCL25, PPP1R9A, BSPRY,
MAP4K5, TAF1A

Down-regulated or lower (44):
- ABCG1 (ATP binding cassette subfamily G member 1)
- ABHD6 (abhydrolase domain containing 6, acylglycerol lipase)
- ABRAXAS2 (abraxas 2, BRISC complex subunit)
- ACTB (actin beta)
- AGPAT4 (1-acylglycerol-3-phosphate O-acyltransferase 4)
- ALDH7A1 (aldehyde dehydrogenase 7 family member A1)
- ALPG (alkaline phosphatase, germ cell)
- AOAH (acyloxyacyl hydrolase)
- APBB2 (amyloid beta precursor protein binding family B member 2)
- ATXN2L (ataxin 2 like)
- BCL7A (BAF chromatin remodeling complex subunit BCL7A)
- BMP7 (bone morphogenetic protein 7)
- CCL18 (C-C motif chemokine ligand 18)
- CD3E (CD3 epsilon subunit of T-cell receptor complex)
- CD58 (CD58 molecule)
- CLEC7A (C-type lectin domain containing 7A)
- CPOX (coproporphyrinogen oxidase)
- DHRS2 (dehydrogenase/reductase 2)
- DHX8 (DEAH-box helicase 8)
- DKK3 (dickkopf Wnt signaling pathway inhibitor 3)
- EIF5A (eukaryotic translation initiation factor 5A)
- GABBR1 (gamma-aminobutyric acid type B receptor subunit 1)
- GM2A (ganglioside GM2 activator)
- H4C4 (H4 clustered histone 4)
- HFE (homeostatic iron regulator)
- HLA-DMA (major histocompatibility complex, class II, DM alpha)
- HUS1 (HUS1 checkpoint clamp component)
- ITCH (itchy E3 ubiquitin protein ligase)
- KIF14 (kinesin family member 14)
- KLK13 (kallikrein related peptidase 13)
- LPGAT1 (lysophosphatidylglycerol acyltransferase 1)
- PCM1 (pericentriolar material 1)
- PIK3CA (phosphatidylinositol-4,5-bisphosphate 3-kinase catalytic subunit alpha)
- PPWD1 (peptidylprolyl isomerase domain and WD repeat containing 1)
- PTPRC (protein tyrosine phosphatase receptor type C)
- RADX (RPA1 related single stranded DNA binding protein, X-linked)
- RAI14 (retinoic acid induced 14)
- RBCK1 (RANBP2-type and C3HC4-type zinc finger containing 1)
- RRN3 (RNA polymerase I transcription factor RRN3)
- SKIC2 (SKI2 subunit of superkiller complex)
- TNFRSF4 (TNF receptor superfamily member 4)
- TOR1A (torsin family 1 member A)
- XBP1 (X-box binding protein 1)
- ZNF821 (zinc finger protein 821)

Gene set: CPC009 A549 6H-BRD-K89224880-10.0
